Organism: Homo sapiens
Source: Harmonizome dataset LINCS L1000 CMAP Chemical Perturbation Consensus Signatures
Set type: small molecule perturbation
Association: gene-small molecule associations by differential expression of gene following small molecule perturbation
Measurement: gene expression by L1000 assay

Increased expression (234):
TPK1, CD209, ADAMTSL4, PCDHB1, MEP1B, HLA-DPA1, ZBTB24, CORO2A, CFD, MAGEA12, FLVCR2, CYP19A1, REV3L, COL15A1, CCR7, CCL13, HLA-DRB6, MAGEA3, QSER1, MAB21L1, ANGPTL2, MARCHF1, TTN, HLA-DRA, KRT19,
HLA-DMA, C1QA, ZNF154, PBX3, GABRE, RUNX1T1, NKAIN1, ACD, KLHL29, FBLN2, FCER2, SLC75A1, TBXAS1, TMEM50A, PGRMC1, PTPRC, RIMS2, ITIH5, HBE1, PREP, ADAMTS3, PFKFB4, ATP2A2, FKBP9, UCP2,
CD302, WNT5A, FGF20, POPDC2, FLNC, PLXDC1, SCRN3, HRH3, SLC12A8, MDK, CFB, SFMBT1, ROR2, TPSAB1, FBLN1, IFNGR2, CNTN5, NEUROD4, TULP4, APOD, CBLN1, MMP27, CST5, RIPOR1, LAMA2,
TMEM268, GRIN2C, LAMA4, RARA, FCGR2B, YWHAZ, WWC1, ZNF702P, FBXL7, ODAM, MAGEA10, C1QB, FSTL1, CXCL14, BNC2, NOD1, TMEM208, L1CAM, TRPA1, SDC2, NFKB2, IL2RA, GARNL3, GSTCD, CMA1,
TBC1D16, CHRDL1, MEP1A, KRTAP1-3, SSPN, SKAP1, SLC34A2, F13A1, EMILIN2, SNX24, CD86, KRT84, PRR4, LPP, SLC22A5, CST2, TMEM120B, VWF, EDN3, HLA-DRB1, DMBT1, LYVE1, MAGEA1, PTCH1, TRIM48,
CCL2, SSX1, MMP26, EXPH5, MSC, ABCC1, PSMB10, TYMP, GALNT7, MXRA5, COLEC12, LHX6, PDHX, CNTNAP2, TAGLN2, PDE3B, ACTC1, PCLO, MMP12, CCL24, KRT33B, WRNIP1, DUSP1, CPA3, CHRNB3,
TMEFF1, HDAC11, LEF1, TAPT1, STARD13, PLP2, IL21R, CCL8, FOXL2, MECP2, EN2, LGALS9, NPY6RP, CYP2U1, PTPRO, GPR161, ZNF611, C1S, PALMD, ZMAT4, ADAMTS12, NAAA, PLPPR4, MS4A4A, GRM3,
CTSC, CD247, NECAB3, FGGY, SFN, DOCK10, TNFRSF4, PPP1R17, EDAR, ADAM12, LYPLA2, ACKR1, NFE2L3, TNXB, LAMB1, KLRB1, STX4, GPR19, RASGRF1, PGD, POT1, DRD2, MAF, GRM6, MMP19,
ARHGAP45, CYSLTR2, FAM86C1P, PCBP4, VEGFD, MIR124-1HG, TUBB6, DPH5, SLC15A3, LIMS3, FABP3, MBD5, TSR2, CLEC2D, SEMA3G, CCR1, TNR, POGLUT2, SYNGR2, SMPD2, COMMD9, HNRNPK, NAA11, SGCE, MAP3K9,
COL1A1, STAMBPL1, GRIN2A, SLC16A6, MAP3K12, HSD3B1, KLHL23, TBC1D22A, EMP3

Decreased expression (244):
SYPL1, CELA3B, CPA1, INS, LTBP1, EI24, CLINT1, DHFR, CELA2A, SLC18A3, TSLIG3A, TTC1, LAT2, BLM, ADA, FEZ1, MOK, SCRG1, NTAN1, MEF2A, MAP2K5, GPATCH1, SLC4A1, DMTN, PNP,
MMP28, FANCI, AHSP, MKI67, SRPRB, SIGLEC15, MYL1, CHD1L, PEX13, PLCG2, CC2D2B, HS3ST3A1, RAD17, TIMM22, SBNO1, CTRL, DSCAM, SRRD, CTNND2, BIK, CLPB, CELA2B, GCDH, PNLIP, FAXDC2,
TESPA1, CTRB2, MICA, ESM1, SEMA6C, SOX3, DYNLT3, ZNF254, RNF31, RSU1, CMPK1, PNLIPRP1, TOPORS, MPHOSPH10, KPNA1, MED20, SLC37A4, HBD, PADI4, ALAS2, NPY1R, ORM1, MAST4, LPIN2, FBXO28,
CAMP, CHI3L1, TEX261, PPP1R2C, RGS13, PCSK1N, YES1, TM9SF2, NCAN, FKBPL, PRSS1, SIL1, CEP63, MOCS2, HTATSF1, KIF17, REEP5, HBS1L, PINK1, DGKI, SLITRK3, POP4, EMILIN1, ISOC1, SLC14A1,
DHX29, NKX2-2, PLA2G1B, RAB27B, SOCS5, SPINK2, FNDC4, MEST, ANKRD46, ZBTB7C, NUCB2, RASA1, PSME2, NEDD8, RNF123, BTBD1, RETN, XK, RFC1, MYO6, GNB5, DUSP22, RPS15, SMTN, CEBPD,
PRRC2A, GPR135, CHUK, HGFAC, CLPX, UNG, PCMT1, DEPP1, EHD3, TONSL, IAPP, TUBBP5, ABRAXAS2, NFKBIL1, POLD3, TROAP, APC, WASHC4, NIN, MLEC, LMTK2, RDH14, LMO1, PLPPR2, BMP8B,
PAH, RAB11FIP5, GNL1, RPRD2, RMDN3, CINP, EPB42, POLQ, NUDT11, EPHA5, CCND1, ZPR1, RNF11, RNPS1, ZNF362, PIP4K2C, RALBP1, SHCBP1, JAG1, FLAD1, ATAD5, HARS1, THTPA, IDS, E2F8,
PSRC1, MSH3, SETD3, RHAG, STXBP3, CELA3A, MST1, WDR26, CNTN1, CCDC81, SLC12A1, ARHGAP22, CEP76, ALDH4A1, CDC25A, PTTG1, HOXA1, PRSS50, CTNND1, CUZD1, ACTR2, FAHD2A, VPS33B, SNRNP25, NUP133,
SV2A, ATG4A, GLYR1, KIFBP, ABCC2, PPM1G, MYO19, ABCB9, PCYT2, CENPA, DHRS7B, ADGRE1, TMEM106C, GRHPR, SATB2, SLCO5A1, STK17A, IDH3B, SMOX, NELFE, TMCC2, TAL1, UBA2, C2orf42, METTL22,
CELP, CDC37L1, RASSF8, SLC5A6, GFI1B, MERTK, DIRAS3, PCCB, TMEM147, HAGH, ABCC5, THADA, GRAMD4, MSRA, SAMM50, GPR45, MAP2K1, SNX7, LLGL2

Gene list: BRD-K20724649
